# BRD-K77681376_2-morpholino-N-((4-nitro-1H-benzo[d]imidazol-2-yl)methyl)-9-(thiophen-3-yl)-9H-purin-6-amine_PC3_6.0_h_10.0_um

Organism: Homo sapiens
Source: Harmonizome dataset LINCS L1000 CMAP Signatures of Differentially Expressed Genes for Small Molecules
Set type: small molecule perturbation
Association: gene-small molecule associations by differential expression of gene following small molecule perturbation
Measurement: gene expression by L1000 assay

Increased expression (66):
ID3, HES1, CD74, RPS4Y1, SEMA3C, JAG1, AQP9, ID1, PPFIBP1, CFB, HPGD, CXCL2, BSG, RTN2, TUBA1A, PTGS1, H2BC21, SCGB1A1, H1-2, VTCN1, AEBP1, FOS, MMP9, MSMB, HLA-DQA1,
RGS5, GADD45B, NUCB1, PECAM1, COL4A5, FILIP1L, SERPINA1, ACP5, CSTA, ZFP36, JUN, FLT1, UBE2J1, PYCARD, BCL11A, NFKBIA, EXPH5, TNFSF10, ID2, RGS1, CDH1, ADA2, H1-10, CLIC5, SCNN1A,
ORM1, ATP6V1A, DUSP1, SPARCL1, RARRES2, FOSB, TMEM158, ATF3, ANXA4, TMSB15A, SELENBP1, ALDH5A1, RNASE6, CYP4B1, 1060P11.3, IER3

Decreased expression (54):
- ACBD3 (acyl-CoA binding domain containing 3)
- IGFBP4 (insulin like growth factor binding protein 4)
- DKK1 (dickkopf Wnt signaling pathway inhibitor 1)
- TNFRSF11B (TNF receptor superfamily member 11b)
- TFF3 (trefoil factor 3)
- TESC (tescalcin)
- WEE1 (WEE1 G2 checkpoint kinase)
- TFAP2B (transcription factor AP-2 beta)
- SCGB2A2 (secretoglobin family 2A member 2)
- CHERP (calcium homeostasis endoplasmic reticulum protein)
- FOXO1 (forkhead box O1)
- TBP (TATA-box binding protein)
- HOXC10 (homeobox C10)
- MARCKS (myristoylated alanine rich protein kinase C substrate)
- ALKBH1 (alkB homolog 1, histone H2A dioxygenase)
- SUV39H1 (SUV39H1 histone lysine methyltransferase)
- CDK7 (cyclin dependent kinase 7)
- HOXC6 (homeobox C6)
- SLC20A1 (solute carrier family 20 member 1)
- RNMT (RNA guanine-7 methyltransferase)
- RAE1 (ribonucleic acid export 1)
- PLK1 (polo like kinase 1)
- TNPO1 (transportin 1)
- GLDC (glycine decarboxylase)
- SMAD3 (SMAD family member 3)
- JMJD6 (jumonji domain containing 6, arginine demethylase and lysine hydroxylase)
- ARMCX6 (armadillo repeat containing X-linked 6)
- NRN1 (neuritin 1)
- PFKP (phosphofructokinase, platelet)
- DHRS2 (dehydrogenase/reductase 2)
- KRT7 (keratin 7)
- MICB (MHC class I polypeptide-related sequence B)
- GCH1 (GTP cyclohydrolase 1)
- CDC25B (cell division cycle 25B)
- GOLGA8A (golgin A8 family member A)
- HOMER1 (homer scaffold protein 1)
- THBS4 (thrombospondin 4)
- ZCCHC8 (zinc finger CCHC-type containing 8)
- RPS11 (ribosomal protein S11)
- ADO (2-aminoethanethiol dioxygenase)
- SACS (sacsin molecular chaperone)
- FOSL1 (FOS like 1, AP-1 transcription factor subunit)
- CYP1B1 (cytochrome P450 family 1 subfamily B member 1)
- FABP7 (fatty acid binding protein 7)
- CCNA2 (cyclin A2)
- RCHY1 (ring finger and CHY zinc finger domain containing 1)
- PPIF (peptidylprolyl isomerase F)
- PSMG2 (proteasome assembly chaperone 2)
- TIMM9 (translocase of inner mitochondrial membrane 9)
- CDC25A (cell division cycle 25A)
- PDGFA (platelet derived growth factor subunit A)
- HOXA1 (homeobox A1)
- N4BP2L2 (NEDD4 binding protein 2 like 2)
- TCN1 (transcobalamin 1)
